Set: CD3G
Species: Homo sapiens
Database: Harmonizome dataset LINCS L1000 CMAP CRISPR Knockout Consensus Signatures
Description: CD3g molecule, gamma (CD3-TCR complex). The protein encoded by this gene is the CD3-gamma polypeptide, which together with CD3-epsilon, -delta and -zeta, and the T-cell receptor alpha/beta and gamma/delta heterodimers, forms the T-cell receptor-CD3 complex. This complex plays an important role in coupling antigen recognition to several intracellular signal-transduction pathways. The genes encoding the epsilon, gamma and delta polypeptides are located in the same cluster on chromosome 11. Defects in this gene are associated with T cell immunodeficiency. [provided by RefSeq, Jul 2008] (NCBI Entrez Gene Database, 917)
Link: https://ncbi.nlm.nih.gov/gene/917
Set type: gene perturbation
Association: gene-gene associations by differential expression of gene A following perturbation of gene B
Measurement: gene expression by L1000 assay

Increased expression (249):
AQP3, RNF167, COG7, MAP7, SPRED2, BBOX1, GPM6A, FGFR3, TGFBR2, FABP7, SLPI, NPR3, TNFSF10, FBXO11, DEFB1, SLC27A2, NR2F1, ZIC1, BAMBI, CLU, LAMP3, CST7, PHLDA1, CD59, XPO7,
LITAF, TRIB2, PRMT1, ID4, SLC22A4, FCER1A, KRT23, CA2, MMP10, FAM107A, MUC16, ADO, FOXG1, TRIM16, SLC14A1, LTF, ALOX5AP, LAPTM4B, NQO2, PPBP, NEBL, ARG1, EPAS1, BAX, COPS7A,
PITX3, SCGB1A1, KRT13, FAM30A, HACD1, DCUN1D4, RGCC, ALDH3B1, ADAM28, PEA15, CAPNS1, CSTA, DDX11, OSMR, PKM, BEX3, TAPBP, CTSD, MBOAT7, HBB, BASP1, AUTS2, ANGPT1, SLC44A4, HBD,
AQP4, TUBB2A, EHF, FOLR1, TARBP1, IGFBP2, TRIP6, VCAM1, CEACAM8, EGR2, NEDD9, FSCN1, ITGB2, IFITM1, TBC1D8, SLC2A10, PTHLH, GALNT14, ACTN1, DAB2, OLR1, ZYX, CDH6, ENO1, SPOCK2,
TNFAIP3, MSMO1, KCNJ15, NDRG2, FOXC1, ALDH5A1, TJP2, BCL3, SOWAHC, PTP4A1, COXFA4L2, UPK1B, TPM4, DUSP2, ANXA6, TAGLN2, CRK, BCL6, RFC2, PNMA2, CALB1, ENSA, FXYD2, SNRPD2, PRR5L,
UBE2G2, PTGER4, ZMAT3, SEL1L3, KDELR1, TACSTD2, MVP, MSMB, EMX2, ERF, STOM, AK1, TAL1, GNA13, ACYP2, PCOLCE2, NAB1, CETN2, CXCL1, IFNAR1, ISOC2, KLK6, SERPINI1, DAXX, ARHGAP22,
CP, SERPINB6, IL6R, RAI14, MAFF, SCRG1, IGLL1, PADI2, DIPK1A, NPAS2, NR4A3, IVNS1ABP, FGFR4, CCNB1IP1, ABLIM1, MUC5B, PPID, S100A8, ENG, PMP2, SLC17A5, TNNT1, INSM1, TCF21, CCDC81,
SLC25A11, KLF9, FAIM, NEU1, ANTXR1, AK4, ERMP1, S100P, CREB3L1, CAPG, ALDH8A1, HTRA1, TGM2, GRAMD2B, RABEPK, RTN2, FBLN5, SLC17A3, RFTN1, CDK14, SOSTDC1, CSF2RA, CLDN10, SPAG6, GNAS,
GYPC, IGFBP4, NDUFA3, HSPA2, ANOS1, LIMA1, CAVIN2, FJX1, EIF3I, BPI, TNFRSF12A, IFI44L, CFAP298, AOC1, RCAN1, AQP1, CSNK2B, CLC, PSMB8, SMARCD2, NUDT21, GLO1, IFIT1, TBC1D4, PIP5K1A,
PALLD, GFAP, HIGD1A, IL10RB, PRG2, IFITM2, SLC2A1, RUNX3, DLK1, PPP1R15A, ALCAM, SLC39A8, BAG1, THBD, EDN1, STAT3, GPR65, EXOC5, SLCO4C1, SPRY2, AGTR1, PSMB9, CUTA, KLHDC8A

Decreased expression (249):
SPINK1, GOLGA8A, MGP, RPS4Y1, PCP4, LEF1, G0S2, RNPS1, MAOA, PRSS3, GULP1, TFF3, APOD, CTSK, GOLM1, PLAAT3, LMO3, SPOCK1, COL5A2, REG1A, CD320, TBX3, INSR, OLFM4, CAV1,
ARNT2, MT1E, JCHAIN, AGR2, COL11A1, CPB1, IGFBP5, SC5D, PNISR, CFD, RUFY3, SLC7A8, CTSZ, GNG11, HERPUD1, PLIN1, LUC7L3, MT1G, LUM, CHAC1, AKAP8, HSPB1, RNF128, SRSF11, ACSL1,
CD40, ARGLU1, INPP5A, PLA1A, PDCD4, TPSAB1, STXBP2, COL6A2, ARG2, MT1H, GREM1, LSM5, DOCK9, STEAP1, SCUBE2, RABGGTB, MXRA5, ABHD3, DGKD, ENTREP1, ZFPM2, RGS5, POU2AF1, HOMER2, TMX4,
DMXL2, ASPN, MSANTD2, RAMP1, HLA-DPA1, CLCN7, ARHGEF40, SERINC5, PLOD2, RABEP2, DUOX2, MMP2, BEX1, SYNE3, ESR1, H1-0, MAGEA3, PMEPA1, HOXC6, ADCY1, MYO6, CLEC2B, CAMKK2, MXRA8, CILP,
MT2A, DCT, PRRC2C, PNN, WTAP, GNA11, MTUS1, RSRP1, ZBTB20, NOTCH2NLA, ITPR3, ZBTB18, SSX1, VTCN1, ISL1, EIF5B, RBM26, UGT2B17, CDK5RAP3, HIP1R, ARHGAP29, MT1HL1, RUFY2, ALDH1A3, HNRNPA1,
EDRF1, ADIPOQ, ZFC3H1, TWIST1, PRR15L, FAM111A, GCNT3, SLC7A7, TAX1BP1, CCL19, FUBP1, PLCXD1, NKTR, GLB1L2, TBC1D9, GAS7, FADS1, ZDHHC17, HNRNPR, PPP3CA, RNF38, NUDT9, PDZRN3, SERPINF1, ESPL1,
ERBB3, MYH11, PTBP2, LYST, EFHD2, FGF13, ALDH2, HEPH, ANKRD10, HS2ST1, NCAM1, IPO13, NID1, ATP1B3, TG, COL15A1, UPF3A, FNDC3A, VPS13C, CRISPLD2, STAG3, SFRP1, AEBP1, OTUD3, CEACAM7,
TFPI2, CTSE, NOTCH2, PLXNC1, APOB, REG1B, ATP1A2, CROCCP2, MAGEA12, STK25, NAXD, CEP170, APOH, HEBP2, FN1, SMARCC2, OSR2, ANXA5, REG3A, GYG2, RANBP2, SPON2, PDGFRL, HNRNPH1, HELLS,
MMP11, MT1F, PEX11A, RAD21, FGL1, COL6A1, SLC26A2, PDIA4, WSB1, SCGB1D2, SEMA6A, PTGER3, ST3GAL5, CIDEC, FBLN1, TFF1, NINL, PSMD11, ZNF721, TTR, MAT2A, SNRPA1, GNG12, ACACB, DMBT1,
AGPAT5, HAND2-AS1, PAN2, NPM3, NUDT11, FADS3, KDM6A, PAFAH1B1, ALDH1A1, CCL21, APLP2, DDX42, RAB38, C2CD5, FKBP11, MED13, PPFIA1, MCM7, ATP10B, MKNK2, SNX13, SFPQ, AFF1, MLXIP
